Cell-Autonomous Enhancement Secretory Il GSE132322 2
Mus musculus, Enrichr library RNAseq Automatic GEO Signatures Mouse

Study: GSE132322
Set type: genes differentially expressed between conditions of a GEO RNA-seq study

Up-regulated or higher (250):
1700028J19Rik, A730015C16Rik, A930018M24Rik, AC139131.1, Acvr1b, Adcy5, Add3, Adgrl2, Afap1l1, Agtrap, Akap12, Akap6, Angpt2, Ankrd34c, Ankrd6, Apc2, Aplnr, Arg1, Atm, Atosa, Atxn1, Baz2b, Bbs10, Bche, Bhlhe41,
Bod1l, Bptf, Ca8, Cacng4, Calcoco1, Camk1d, Capn6, Cc2d2a, Ccdc187, Ccdc9b, Ccnb1ip1, Cdh10, Cdk5r1, Cep295, Cerkl, Cert1, Cgn, Col11a1, Col1a1, Col6a1, Cp, Cplx2, Cxxc4, D430019H16Rik, Dact3,
Dbp, Dbpht2, Dcdc2a, Ddi2, Ddit4l, Dlx6, Dnah7b, Dock9, Dynlt1-ps1, Dzip3, Ednrb, Egfl7, En1, Epb41l2, Erich3, Ets1, Fam171b, Fbn1, Fbn2, Fbxl20, Fbxo32, Flrt1, Flt1, Fndc3c1, Frem2,
Fsd2, Gab1, Gabra3, Galnt15, Ganc, Gas7, Gdf7, Gm10052, Gm10330, Gm12715, Gm13534, Gm14325, Gm15427, Gm15470, GM15662, GM28285, Gm28438, Gm28661, Gm29216, Gm3257, Gm3375, Gm3973, Gm5828, Gm6039, Gm6649,
Gm7285, Gm7729, Gmnc, Gng2, Grm8, Haao, Hacl1, Hal, Hdac9, Hecw1, Hmga1b, Hs3st1, Ift122, Il6ra, Inpp5k, Kcnj9, Kcnmb2, Kcnn3, Kctd16, Kdr, Kif19b, Kit, Kiz, Klf11, Klhl24,
Klhl5, Klk1, Kndc1, Krt26, Lama2, Lars2, Ldb2, Lgi1, Lrrc17, Lrrc4b, Macf1, Mamld1, Map7d2, Megf10, Meox1, Mettl27, Mfap1a, Mgat5, Mki67, Mllt6, Mmp16, Mpc1-ps, mt-Co1, mt-Cytb, mt-Nd1,
mt-Nd2, mt-Nd4, mt-Nd4l, mt-Nd5, mt-Nd6, Mtrnr2l7, Nes, Neurl1b, Nfia, Nid1, Notch2, Nr2c2, Oas1c, P2ry1, Paqr7, Paqr8, Pcdh12, Pcdh17, Pcdh18, Pcnt, Pdcd4, Pdgfd, Per3, Phactr2, Pik3ip1,
Pik3r1, Pla2g4e, Plac9, Plch2, Plxna2, Plxnd1, Podxl, Pou2f1, Prkg2, Prmt8, Prnd, Ptprd, Rab2b, Ralgps2, Ramp2, Rap1gap2, Rassf9, Rgs8, Rnf150, Rph3a, Rpl36a-ps2, Rps6ka5, Sardh, Scara5, Scml4,
Scube1, Sel1l3, Sema3c, Sertad4b, Sfrp4, Slc35f4, Slc44a5, Slc5a8, Slc6a15, Slco1a4, Sorbs2, Sorcs3, Sox8, Spata13, Sphkap, Ssbp2, Sstr1, Sstr3, Sv2b, Syne2, Sytl2, Tdg, Tenm3, Tet1, Timeless,
Tmem178b, Tnfsf10, Trf, Trp53inp1, Tspan2, Ttyh2, Tub, Tut4, Txnip, Tyw3, Uaca, Utp14b, Vcan, Vsig10, Wnt3, Ypel1, Ypel5, Zbtb20, Zc3h6, Zeb1, Zfp462, Zfp474, Zfp558, Zfp781b, Zgrf1

Down-regulated or lower (250):
1700001F09Rik, Acd, Adm2, Aff2, Aldh1l2, Aloxe3, Amd2, Amigo3, Apol9a, Asns, Atf3, Atf4, Atp11a, Atp5f1d, Atp5mc2, Avpi1, AW011738, B3galt2, Bag3, BC031181, Bdnf, Bhlha15, Bmal1, Bysl, Bzw2,
C2cd4b, Camk2n2, Cav1, Cbarp, Cbx4, Ccdc141, Ccl22, Cd24a, Cdr2, Cdr2l, Cebpb, Cfap43, Chac1, Chst4, Cidea, Clcf1, Cldn7, Clvs1, Cmas, Col17a1, Col19a1, Coq8b, Creb3l2, Creld2, Crem,
Ctps1, Cxcl10, Dclk1, Ddit3, Dhrs1, Dnajb5, Dnajb9, Dnajc12, Dnajc25, Dusp14, Dusp5, Eif1a, Eif4a1, Enc1, Eno2, Entpd4, Entpd4b, Erp44, Fabp5, Fam13c, Fgf21, Flcn, Fmc1, Fos, Fosb,
Fstl4, Gapdh-ps16, Gars1, Gdf15, Gh, Gls2, Gm10053, Gm10182, Gm16867, Gm20547, Gm2316, Gm2427, Gm4294, Gm6166, Gm6733, Gm8741, Gm9443, Gm9517, Gmppb, Gna14, Gpr135, H4c17, Hax1, Hbegf, Hk2,
Hopx, Hsd3b7, Hspa9, Hspe1, Hsph1, Ica1, Ift56, Igha, Iglc1, Il20ra, Impdh2, Inka2, Isg20, Jchain, Kcnk1, Kcnmb4, Kif18a, Kpna2rt, Krt18, Krt8, Lamb1, Lcn2, Lmna, Lrrc52, Magt1,
Maml3, Manf, Mid1-ps1, Midn, Mllt11, Mlx, Mgat2, Mogs, Mrps18b, Msmo1, mt-Nd3, Mt2, Myo1d, Nans, Ncald, Ndufa12-ps, Nfil3, Nkain1, Nkiras1, Nmb, Nop56, Nptxr, Nr4a1, Nr4a2, Nr4a3,
Nrip3, Nsmf, Odc1, Ostc, Otud7a, Pagr1a, Pak3, Pcsk1, Phactr3, Phlpp1, Phyhipl, Pim3, Pla2g12a, Plac9, Plcxd1, Plk3, Pnpo, Polr3d, Ppan, Ppargc1b, Ppp1r15a, Prkar1a, Prss28, Psph, Pvr,
Pycr3, Rcc2, Rnd1, Rnf128, Rps18, Rps6ka2, Rrp12, Ryr3, Cabp1, Sack1g, Sars1, Scn1b, Sco2, Sec61b, Sec61g, Selenon, Senp2, Serinc2, Serp1, Serpinb11, Sesn2, Sgsm3, Sgtb, Shisa2, Shmt2,
Siah2, Slc16a1, Slc1a7, Slc2a13, Slc38a1, Slc39a14, Slc6a17, Slc7a14, Slc7a1, Slit3, Spcs3, Stat3, Stbd1, Stk40, Sult4a1, Syt13, Syt4, Tapbpl, Tbx19, Tdg-ps, Tdg-ps2, Tes, Tgtp1, Th, Timm23,
Timp1, Tinf2, Tmem179, Tmem198, Tmem258, Trib3, Trmt61a, Trp53inp2, Ttc39c, Ttn, Tuba1c, Tuba4a, Tuba8, Tubb6, Ube2s, Unc5b, Uqcr10, Uts2, Vgf, Vldlr, Wrnip1, Wscd1, Yrdc, Zbtb21, Zcchc12
